cortisol
Homo sapiens, Harmonizome dataset LINCS L1000 CMAP Chemical Perturbation Consensus Signatures

A C21-steroid that is pregn-4-ene substituted by oxo groups at positions 3 and 20 and hydroxy groups at positions 11, 17 and 21. Cortisol is a corticosteroid hormone or glucocorticoid produced by zona fasciculata of the adrenal cortex, which is a part of the adrenal gland. It is usually referred to as the stress hormone as it is involved in response to stress and anxiety, controlled by corticotropin-releasing hormone (CRH). It increases blood pressure and blood sugar, and reduces immune responses (Chemical Entities of Biological Interest Ontology, CHEBI_17650)

Set type: small molecule perturbation
Association: gene-small molecule associations by differential expression of gene following small molecule perturbation
Measurement: gene expression by L1000 assay

Increased expression (9):
RBKS, RRH, DFFB, OR2B2, CYP2C9, EFCAB14, MT1X, GPR52, CHRNB3

Decreased expression (2):
- FAIM (Fas apoptotic inhibitory molecule)
- CD40 (CD40 molecule)
